Set: trichostatin A-3510
Species: Homo sapiens
Database: Harmonizome dataset CMAP Signatures of Differentially Expressed Genes for Small Molecules
Set type: small molecule perturbation
Association: gene-small molecule associations by differential expression of gene following small molecule perturbation
Measurement: gene expression by microarray

Increased expression (100):
ZCCHC24 SERPINB9 HEG1 SELENOP PGBD5 CCDC88A HSD17B11 RGL1 NME5 PPFIBP2 ATOSB HOXA1 FSCN1 RNASE4 EFNA3 ACSBG1 SDC2 OLFML2A AHNAK2 NAP1L3 ST3GAL5 EFNB3 NXPE3 MAP1B SERPINB5
GLRX EDA CD83 CSRP2 GEM SIRT4 OASL ZDHHC11 CDKN1C DNAJB4 CXADR CYP46A1 HEY1 SHFL MMD ARMCX2 LYST CTIF GRK5 DPYSL4 TMCC2 EPHB2 KIAA0513 BMERB1 ADD3
PRPH APLP1 SP110 NR4A3 GLDC PPM1E SYBU CORO1A NEAT1 ZNF235 DLX2 CYLD ADM ANG CEP112 ALCAM KIF21B ZNF204P ASAP3 DHRS2 SFXN3 JAG1 EMP1 MAPRE2 STXBP1
DNAJC12 KIF5C DPF1 PLAC1 FAM182B FYN SERPINI1 NUDT11 TXNIP KRAS YPEL1 RUNDC3B RAI2 PADI3 DUSP10 ULBP2 CLGN TRIM2 RGS2 RGCC REEP1 RPS6KA5 CA5B CDKN2D SH3GL3

Decreased expression (100):
ACKR3, ADCY6, ADGRA3, ADNP, AEN, AKAP8, AP5S1, ARFGAP2, ARHGEF16, ARMC6, ASPSCR1, BRINP3, CBFA2T3, CBR3, CCND1, CDK5RAP2, CDT1, CISH, COIL, CTCF, CXCL12, CYP20A1, DBNDD1, DTYMK, EGR3,
ELMO3, ESRP2, FAAP24, FAIM, FAM30A, FPGS, GID4, GMEB1, GPR87, GPRC5C, GTF2IRD1, IL15RA, INHBB, INPP5E, IRS1, IRX5, KAT2A, KEAP1, KMT5B, LAMA3, LRFN4, LTBR, LUC7L2, LY6G5C, MBTD1,
MEPCE, METTL2B, METTL8, MSL1, MXD3, NSMAF, OGFRL1, POGK, POLR3E, PPRC1, PRNP, PRR3, PTPRU, PUS1, RABGGTA, RASGRP1, RBM4B, RIPPLY3, RNH1, SARS2, SCMH1, SCRN1, SGCG, SIGIRR, SMG9,
SPAG7, SREK1, STC2, STK16, TGFB3, THEM6, TLCD3A, TMEM268, TNS3, TRABD, TRIB3, TSSC4, UBXN6, USE1, VWA1, XBP1, YAP1, YJU2, ZHX2, ZIC1, ZNF428, ZNF668, ZNF692, ZNF787, ZZZ3
